LJP007 A549 24H-DCC-2036-10
Homo sapiens, Enrichr library LINCS L1000 Chem Pert

Set type: genes differentially expressed after treatment with a drug or compound
Resource: https://clue.io/

Up-regulated or higher (62):
- ACKR3 (atypical chemokine receptor 3)
- ALDH5A1 (aldehyde dehydrogenase 5 family member A1)
- ANGPTL2 (angiopoietin like 2)
- ASPN (asporin)
- ATF3 (activating transcription factor 3)
- C1orf54 (chromosome 1 open reading frame 54)
- CADM1 (cell adhesion molecule 1)
- CCL4 (C-C motif chemokine ligand 4)
- CD44 (CD44 molecule (IN blood group))
- CD93 (CD93 molecule)
- CETN2 (centrin 2)
- CHST15 (carbohydrate sulfotransferase 15)
- COL10A1 (collagen type X alpha 1 chain)
- COL11A1 (collagen type XI alpha 1 chain)
- CPE (carboxypeptidase E)
- CRISP3 (cysteine rich secretory protein 3)
- CTSS (cathepsin S)
- ECM1 (extracellular matrix protein 1)
- EGR1 (early growth response 1)
- ENTPD1 (ectonucleoside triphosphate diphosphohydrolase 1)
- FBLN1 (fibulin 1)
- FEZ2 (fasciculation and elongation protein zeta 2)
- FOS (Fos proto-oncogene, AP-1 transcription factor subunit)
- GAD1 (glutamate decarboxylase 1)
- GADD45A (growth arrest and DNA damage inducible alpha)
- GADD45B (growth arrest and DNA damage inducible beta)
- GPM6A (glycoprotein M6A)
- GSTM3 (glutathione S-transferase mu 3)
- GUCY1B1 (guanylate cyclase 1 soluble subunit beta 1)
- HLA-DQA1 (major histocompatibility complex, class II, DQ alpha 1)
- HLA-E (major histocompatibility complex, class I, E)
- IER3 (immediate early response 3)
- IFITM1 (interferon induced transmembrane protein 1)
- IFITM2 (interferon induced transmembrane protein 2)
- IL1R1 (interleukin 1 receptor type 1)
- ISG15 (ISG15 ubiquitin like modifier)
- ITFG1 (integrin alpha FG-GAP repeat containing 1)
- LAMP5 (lysosome associated membrane protein 5)
- MN1 (MN1 proto-oncogene, transcriptional regulator)
- MXRA5 (matrix remodeling associated 5)
- NPIPB3 (nuclear pore complex interacting protein family member B3)
- NR4A2 (nuclear receptor subfamily 4 group A member 2)
- PDGFC (platelet derived growth factor C)
- PECAM1 (platelet and endothelial cell adhesion molecule 1)
- PPT1 (palmitoyl-protein thioesterase 1)
- PRDX2 (peroxiredoxin 2)
- RARRES2 (retinoic acid receptor responder 2)
- SCG2 (secretogranin II)
- SCUBE2 (signal peptide, CUB domain and EGF like domain containing 2)
- SFN (stratifin)
- SFRP4 (secreted frizzled related protein 4)
- SLC16A1 (solute carrier family 16 member 1)
- SLC1A3 (solute carrier family 1 member 3)
- SLC6A8 (solute carrier family 6 member 8)
- SNX10 (sorting nexin 10)
- SPARCL1 (SPARC like 1)
- SULF1 (sulfatase 1)
- THBS2 (thrombospondin 2)
- TRA2A (transformer 2 alpha homolog)
- TSC22D3 (TSC22 domain family member 3)
- TTC3 (tetratricopeptide repeat domain 3)
- ZNF423 (zinc finger protein 423)

Down-regulated or lower (26):
- AKR1B10 (aldo-keto reductase family 1 member B10)
- BASP1 (brain abundant membrane attached signal protein 1)
- BRCA1 (BRCA1 DNA repair associated)
- CCNA2 (cyclin A2)
- CDC20 (cell division cycle 20)
- CDC25B (cell division cycle 25B)
- DDIT4 (DNA damage inducible transcript 4)
- GLOD4 (glyoxalase domain containing 4)
- HPGD (15-hydroxyprostaglandin dehydrogenase)
- IGFBP4 (insulin like growth factor binding protein 4)
- IRS2 (insulin receptor substrate 2)
- KRT7 (keratin 7)
- LASP1 (LIM and SH3 protein 1)
- LIMCH1 (LIM and calponin homology domains 1)
- MCM5 (minichromosome maintenance complex component 5)
- PEG10 (paternally expressed 10)
- PIP4K2B (phosphatidylinositol-5-phosphate 4-kinase type 2 beta)
- PLCXD1 (phosphatidylinositol specific phospholipase C X domain containing 1)
- PTX3 (pentraxin 3)
- RAB4A (RAB4A, member RAS oncogene family)
- RARRES1 (retinoic acid receptor responder 1)
- SUV39H1 (SUV39H1 histone lysine methyltransferase)
- TBC1D4 (TBC1 domain family member 4)
- TRIM16 (tripartite motif containing 16)
- TSPYL5 (TSPY like 5)
- TUBB3 (tubulin beta 3 class III)
